Screen: Regulators of phagocytosis in BV-2
Species: Mus musculus
Database: BioGRID ORCS
Cells: BV-2 (Microglial Cell Line)
Setup: Drug Exposure, 7 Days
Phenotype: phagocytosis
Library: Bassik Mouse CRISPR Knockout Library:  Drug targets, kinases, phosphatases and Membrane Proteins sub-libraries (CRISPRn, knockout, Cas9)
Format: Pool, phenotype screen
Genes scored: 2967
Analysis: CasTLE
Hit criterion: Score.2 (p-Value) < 0.05
Study: Pluvinage JV (2019), PMID 30944478

Hits (286):
B4galt7, Fryl, Ahcy, Dhodh, Zdhhc5, Slc38a2, Trappc5, Gale, Ints5, Tango6, Or2t43, Cmtr2, Cmas, Dph5, Gfer, Ptpn6, Cyc1, Tmem86b, Csnk1a1, Nsdhl, Mia2, Wdr26, Akap10, Tmem209, Rprd1b,
Tm2d3, Ppp1r10, Dld, Atp5po, Lingo1, Vma12, Ifitm2, Tpk1, Trim33, Slc7a6, Itpk1, Camk1g, Alg10, Ubald1, Get1, Mark2, Lyset, Trappc2, Cd300a, Rabggtb, Ppp2r1a, Hsd17b7, Calr, Ikbkg, Stk38,
Cacna2d4, Nop16, Dpy19l3, Armh3, Sptlc1, Actr2, Pip4k2b, Il4ra, Tmem267, Rab9, Pygm, Igf1r, Ptpn12, Exosc5, Cip2a, Snx29, Gak, Ca13, Guk1, Lrat, Prpf19, Fnta, Get3, Sepsecs, Proz,
Nme2, Stk38l, Ankle2, Nsf, Arpc3, Dsc2, Ppia, Tomm70a, Pgd, Hgs, Tmem170b, Ramp2, Dcps, Larp7, Cmpk1, Dars2, Rfk, Nmt1, Ndufs8, Pmvk, Hmgcs1, Yars2, B3gnt2, Slc4a7, Clpx,
Cherp, Fars2, Lsm6, Eef2, Pnkp, Dao, Hadha, Dmac1, Ppp1r8, Smim19, F11, Pfas, Ndufb3, Gnat1, Slc29a4, Prkcz, Thap12, Sppl3, Ndufs1, Dclk2, Mboat7, Inpp5a, Tmem135, Cyth2, Atp5f1a,
Hsd17b10, Chd1, Atp6v1c1, Reep4, Kiss1r, Celsr3, Hck, Uqcrb, Iars2, Reep3, Creld1, Gss, Kat5, Kcnj4, Pkmyt1, Adgrb2, Dennd4c, Cdk7, Kcnmb3, Mvk, Rhbdl1, Sis, Glp1r, Cdk9, Bphl,
Txnrd1, Ppp6c, Rpl37, Cybc1, Csnk2a1, Gars1, Cyb561d1, Gsr, Hipk1, Dusp12, Cox5a, Cyp3a41a, Rab8b, Kcnk1, Col2a1, Dstn, Ppa1, Polr1f, Smim15, Pik3c3, Ndufb4, Atp8b4, Nt5c2, Scpep1, Ndufab1,
Pggt1b, Ctsk, Ppp4c, Cinp, Arf1, Slc26a7, Pcyt1b, Amy2a5, Amy2a2, Amy2a4, Amy2a3, Ggps1, Ins2, Nme6, Mtmr6, Ndufb7, Ppp3ca, Gltp, Por, Cdkn1a, Raf1, Nipa2, Slco2b1, Cyp4a32, Rcvrn,
Tbc1d19, Ak2, Aldh1a2, Metap1, Cd22, Ptpa, Psma2, Ppp3r1, Cdk5, Iqgap1, Plau, Efnb2, Itpa, Med1, Plekhm3, Mastl, Ppp4r1, Sharpin, Lemd2, Slc45a4, Atr, Tufm, Glt6d1, Cd79b, Hmox2,
AU022252, Pip5k1a, Ogdh, Gsta5, Ikbkb, Nags, Clk2, Trpm6, Fdxr, Pten, Phka2, Kcna1, Pfn1, Ppig, Cdc7, Myo1d, Nek5, Aars1, Ncoa5, Ndufa2, Cdk10, Csnk2a2, Stk33, Slc22a6, Ppcdc,
Zmynd8, Prpf4b, Ptpn11, Dhps, Il2rb, Bglap2, Klk6, Styk1, Erbb2, Cfd, Trappc4, Ndufc2, Cdc42bpg, Lipt1, Vps25, Taf1, Trappc1, Pcyt1a, Dclk3, Ndufa11, Atp5f1b, B4galt1, Ptprk, Gne, Dut,
Nelfe, Caml, Clk3, Rpia, Gabra3, Riok1, Tada1, Jak2, M6pr, Plk1, Ndufa8
